Organism: Homo sapiens
Source: Enrichr library LINCS L1000 Chem Pert
Set type: genes differentially expressed after treatment with a drug or compound
Resource: https://clue.io/

Up-regulated or higher (5):
- ENDOU (endonuclease, poly(U) specific)
- HSPH1 (heat shock protein family H (Hsp110) member 1)
- IDH3G (isocitrate dehydrogenase (NAD(+)) 3 non-catalytic subunit gamma)
- IGF1R (insulin like growth factor 1 receptor)
- IGHM (immunoglobulin heavy constant mu)

Down-regulated or lower (3):
- DLEC1 (DLEC1 cilia and flagella associated protein)
- FGFR2 (fibroblast growth factor receptor 2)
- EMC7 (ER membrane protein complex subunit 7)

Gene list: CPC009 PC3 6H-BRD-K89546934-10.0
